estrogen GSE48927 mcf7:199
Homo sapiens, Enrichr library MCF7 Perturbations from GEO

Study: GSE48927
Set type: genes differentially expressed in MCF7 cells after a perturbation
Resource: http://www.ncbi.nlm.nih.gov/geo/

Up-regulated or higher (365):
CMSS1, GREB1, MAP6D1, ASNS, PEX11A, UCK2, ENOPH1, CHCHD4, RABEPK, PRAG1, CARD19, IFRD2, CALCR, HAUS7, MAK16, TFF1, ULBP1, CDCA5, ASCL2, NOLC1, SLC16A6, TIPARP, SGK1, SLC39A6, RPS7,
MYOF, IRS1, SLC35F2, GINS3, STC2, MTHFD1L, GEMIN4, RAN, ITGA2, PUS1, BOD1, CDC45, PPRC1, TIMELESS, TXNIP, BYSL, RERG, E2F2, SLC7A1, FAM86HP, SIAH2, POGLUT1, SFXN2, IMP4, CD44,
FAM86C1P, VGF, FKBP4, PDCD2L, MICB, MTFP1, CCDC88C, BCS1L, C1QTNF6, EIF4A1, MAPKAPK3, SNAR-A1, PNP, NDUFAF2, RAB31, SVIL, TRIM8, GFRA1, KLF4, LINC01291, CUEDC1, COQ8A, TPD52L1, RPF2, RCL1,
TRIP13, NIFK, CAP2, AHSA1, ADCY9, WDR12, UGT2B15, DDX21, XBP1, MYBL1, CA12, EMG1, MRTO4, LARS1, SRM, RAPGEFL1, NAV2, NEIL2, LYAR, ELP2, AGPAT5, MPPED2, KICS2, ABCE1, KLF10,
CEBPB, CCDC170, PCP4, GPT2, MTHFD2, BRIX1, DOK7, NOB1, HPRT1, PRMT5, SNORA24, COA7, HEY2, NETO2, SGK3, HDDC2, PNO1, SNHG17, GPR68, SLC27A2, C19orf48P, RBM14, EEIG1, PSPH, DKK1,
TSKU, SUSD3, ITPK1, HSPB8, KRT13, IRX2, DDIAS, PKIB, UBIAD1, SDF2L1, TIMM8A, MRPL24, FJX1, NOP16, NOP2, LYSMD2, SLC35D4, SNORD104, CDCA7, XPOT, HERC5, FCMR, SLC1A5, FAM216A, NOP56,
CTPS1, TMEM43, RPIA, UHRF1, PPAT, ENDOD1, PHLDA1, GADD45B, ADAMTS9, THOC5, CELSR2, KLHL35, ABAT, MTHFD1, CKS1B, MCM7, GARNL3, KCNK15, RRP12, MED13L, NPM3, ZNF696, IL17RB, PAM16, HEATR1,
NME1, SLC3A2, ARRDC4, ODC1, ADCY3, POLD2, NTAQ1, CHAC1, CT62, SLC22A5, TIMM10, CDT1, SNORA61, NIP7, PRSS23, FAM86DP, PGR, ENTR1, NXT1, NXNL2, PRELID1, SLC2A1, NT5C2, UTP4, TSEN2,
TRMT61A, SRSF8, IER3, EXOSC5, CCND1, THSD4, C1QBP, NFE2L1, DDX56, RPP40, PRR32, AUNIP, CCN5, SNHG1, BARD1, POLR1C, SLC7A5, FOS, SLC25A28, PLOD2, PUS7, NHERF1, RASGRP1, SNHG9, HERC6,
VLDLR-AS1, METTL1, GARS1, FEN1, FGD3, KRT15, RLN2, CTSD, FOXC1, BRI3BP, NADSYN1, PCDH19, HNRNPAB, IRS2, ADSL, THBS1, MOCOS, RPL29, ALKBH2, IL27RA, NOC3L, IGFBP4, GFOD1, PFAS, CHEK1,
TLCD3A, F12, ADISSP, POLA2, RMI2, GALNT4, AIMP2, SLC18B1, TRAP1, PCOLCE2, TWNK, B3GALNT1, PSMG1, EEF2KMT, IGF1R, GPD1L, SOX3, BCYRN1, CXCL12, ITPRID2, PMAIP1, MREG, SLC24A3, LRFN4, RBM24,
ST8SIA6, DDIT3, MCM5, MRPL12, MLKL, BOP1, TOMM5, DDX10, NHP2, P2RY11, TRMT1, EGLN2, AP1B1, SRSF1, KRT19, VPS9D1-AS1, NR2C2AP, NABP1, ADM, PRPH, PPM1E, NRIP1, KCNK6, ANAPC7, RAB3IL1,
WDR75, PA2G4, CISH, MCM6, SLC19A1, YARS1, PAK1IP1, MYC, SRSF7, ANKRD33, MCM3, ISG20, TMEM120B, SLC27A5, YDJC, MCM2, SNHG15, NAT10, UGCG, TOMM40, DEPTOR, SLC25A15, POC1B, RPL13, WDR4,
DKC1, PAICS, PRIM1, TTF2, RRS1, SLC25A19, AMD1, SNRPA, EPS15L1, AEN, MYB, CYP26B1, EXOSC2, UBE2T, MYEOV, ADCY1, CCDC86, AP1S2, ZNF239, RUVBL1, SULF1, TTC27, SCARNA10, SERPINA3, GPATCH4,
ERRFI1, RARA, TPBG, CA2, IPO4, LRIG1, PUM3, GINS2, MRPL17, CAV1, FAM86C2P, RAB30, GTF3A, ATP5MC1, PDCD5

Down-regulated or lower (235):
GALNT12, RIPOR3, RXRA, TLE1, JUNB, COBLL1, CYP1A1, CRABP2, CEACAM6, ATP2A3, SLC31A2, ELF3, HILPDA, ABCA1, ABCC3, ZNF467, NOTCH3, BMF, BTG1, MAOA, MEGF9, B3GALT4, INTS8, IRF2BPL, PINK1,
GLRX, FOXN4, BCL6, ID2, IRF9, SASH1, ACSS1, PTGER4, ABCC5, VAMP5, METTL25, ACKR3, SOX2, SPDEF, RASEF, CFAP206, EMP1, ZNF217, NHSL3, PDS5B, NCAM2, GPATCH2, TEAD3, DCP2, EPS8,
WIPI1, CAMK2N1, EPAS1, TRIM24, ARNT2, PROM2, HMGB3, TEAD2, DHCR24, ZDHHC7, TP53INP1, ZFP36L2, CIRSR, GOLGA4, IGSF3, HES1, GRAMD1A, ABCD1, KYNU, MIMS2, LYPD3, ADTRP, MSX2, AGR2, HPS3,
SP2, SLC12A2, ARID5B, TUT7, PLA2G10, CLSTN2, KLHL24, PGRMC2, CTNND2, LMCD1, PNPLA2, GRHL3, KHNYN, COL9A2, TRIM25, BCAS1, PSCA, TGFB3, PRKCH, TNS3, ALDH3A1, CTSK, PIAS3, LOC100129550, GRM4,
PPP1R3C, TUBD1, FAM174B, LYPD6B, CGN, MCCC1, ACAA2, RFTN1, UPK2, SH3BP4, PREX1, SACK1B, MARCKS, FBN2, HIVEP1, DIP2B, CLDN3, TGFB2, FNBP1, HOXC13, IDH1, VASN, PTPN13, HBP1, CYBRD1,
PLXNB1, PRSS22, CYP1A2, SH3RF1, MXD4, ARHGEF3, PLEKHF2, DRAM1, ORMDL3, ITGAV, CREB3L2, EPB41L5, EFNA1, S1PR3, SYCP2, CEACAM5, FZD2, TRAM2, CMTM8, PRSS8, TMEM245, CD24, SIX4, YPEL2, MYO1B,
IDH2, YPEL3, ATOSA, TMEM132A, BHLHE40, NDRG1, PACS1, TBC1D2, IL1R1, WWC3, RAB26, RND3, ENC1, ANKRD50, BAMBI, SMAD3, PLK2, SLCO2A1, SPIRE2, CBX6, RAB15, GLCE, DAB2, NECTIN3, LSM14A,
SELENBP1, C1orf115, KTN1, ADAM9, LIMCH1, ABHD12, SHISA2, ID3, KIAA0513, AMTN, ERMP1, CREB3L4, SMYD3, MEGF6, CMYA5, YPEL5, ACSL1, TRIB1, LITAF, RAP1GAP, KRT86, CDC50A, CNN3, PPFIBP2, ACAD11,
TFPI, LIMA1, BIK, CRACDL, TNFRSF11B, GOLGB1, EPOR, SNTB2, CCDC83, EFHD1, MPZL2, PITPNM1, BCL3, MYCBP2, SLC22A23, TM4SF1, DOCK11, DENND11, GABBR2, SUSD6, STAT2, SLC39A10, PPL, SALL4, TSPAN9,
GCHFR, BCAS3, RNF144B, TOP2B, CCNO, SIDT1, PPP3CA, TMPRSS2, CCNG2, UGT1A6
